Sulpiride-667 uM in DMSO-Rat-Primary rat hepatocytes-1d
Rattus norvegicus, Enrichr library DrugMatrix

Set type: genes differentially expressed in rat or human cells and tissues after a compound
Resource: https://ntp.niehs.nih.gov/drugmatrix/

Up-regulated or higher (297):
A2m, Abcb11, Abcf1, Abhd17c, Abhd2, Acly, Acsl3, Acta1, Actl6a, Acy1, Adh1c, Adm, Adprs, Agt, Alb, Ammecr1l, Anapc5, Ankrd37, Anxa5, Ap1ar, Apoa1, Apoa2, Apoa5, Apoc1, Arhgap21,
Arl2bp, Arl8b, Armcx3, Atf3, Atg101, Atp5mc3, Atp6ap2, Atp6v0b, Atp6v1c1, Atp6v1f, Azgp1, Azi2, Bri3, Bsg, Btg2, Bzw1, C13h1orf115, Cavin3, Cc2d1b, Ccng1, Cd302, Cdh17, Cdv3l1, Cib1, Cisd1,
Cnih4, Cnppd1, Coa5, Comt, Cpb2, Creg1, Creld2, Cstb, Ctsl, Cul3, Cxcl9, Cyp1a2, Cyp2c11, Cyp2c6, Cyp2e1, Cyp3a18, Cyp3a23-3a1, Dclre1a, Ddx27, Degs1, Dennd5a, Depp1, Dgat2, Dnajb9, Dnase2b,
Dnlz, Dnpep, Dohh, Dot1l, Dusp3, Dynll2, Eef1g, Egln1, Ei24, Eif2d, Eif2s1, Eif5b-ps1, Emc3, Emc6, Epcam, Etf1, Fabp1, Fads1, Fam98a, Fbl, Fbxo6, Fbxo7, Fbxw11, Fem1b, Fetub,
Fkbp11, Fkbp1a, Furin, G0s2, Gabarap, Gadd45a, Gars1, Gc, Glmp, Glod5, Gnmt, Gpat4, Gpn1, Gpnmb, Grn, Gspt1, Gsta2, Hadhb, Hbs1l, Hexa, HIAT1, Hip1r, Hmox1, Hp, Hprt1,
Hrg, Hspa5, Hspb8, Hspe1, Idi1, Immt, Ipo7, Itih3, Jagn1, Jtb, Kpna3, Lamp1, Laptm4b, Larp4b, Lars1, Ldha, Lgals3, Lmbrd1, LOC689601, Lrrc42, Lsm14a, Lsm5, Macroh2a1, Manba, Manf,
Mat2b, Mgat4b, Mgmt, Micos10, Mrpl30, Mrpl53, Mrps16, Mrto4, Msmo1, Naxd, Ncln, Ndrg1, Ndufa5, Ndufaf8, Ndufs7, Nek9, Nit1, Nme2, Nob1, Npc2, Nploc4, Ntmt1, Nupr1, Oser1, Ostf1,
Pck1, Pelo, Pgam1, Pgk1, Phlda3, Pi4ka, Pigu, Plin3, Plk2, Pole4, Pon1, Ppa1, Ppp1r3c, Ppp2ca, Ppp4r1, Prpf39, Prps1, Prr14l, Psma1, Psma2, Psma6, Ptpn11, Pts, Rab5if, Rarres2,
Rbbp6, Rbis, Rbp1, RGD1563521, RGD1565157, Rhog, Rnasek, Rnf10, Rnf128, Rnps1, Rpf2, Rpl10a, Rpl12, Rpl23, Rpl39, Rps17, Rps20, Rps3a, Rps6, Rraga, Rsad2, Rufy1, Rybp, Sar1b, Sars1,
Sc5d, Sdhb, Sec11a, Sec11c, Serp1, Serpina3c, Serpina3m, Serpina3n, Sf3b2, Sft2d1, Sft2d2, Shmt2, Skap2, Slc17a5, Slc22a1, Slc35f5, Slc3a2, Slc40a1, Smim14, Smpd1, Snx3, Sod2, Spcs3, Spp2, Srd5a1,
Ssna1, Ssr2, Ssx2ip, Stbd1, Stk10, Stx4, Sub1, Sult1e1, Tagln, Taldo1, Tarbp2, Tardbp, Tars1, Tatdn2, Tceal9, Tcp1, Timm10, Tmbim6, Tmem254, Tnfrsf12a, Tprg1l, Trim28, Ttc13, Tubb4b, Txn1,
Txndc12, Uap1l1, Uba2, Ubald1, Ube2j1, Ubl4a, Ugp2, Use1, Usp18, Vdac2, Vps29, Vps36, Vps9d1, Vtn, Wbp2, Wdr12, Xylb, Zdhhc16, Zfand6, Zfp36l2, Zfp598, Znrf1

Down-regulated or lower (303):
S100a10, Npm1, Tpm4, Sert1, Sox4, Psmc1, Tbca, Lamp2, Glyatl2, Rpl29, Ube2e2, Myh9, Rpsa, Wfdc2, Abcb6, Srrm2, Cops9, Prr13, Baat, Ythdf3, Sms, Slc31a2, Psmb4, Bach1, Pecr,
Jun, Pgrmc1, Psmb7, Pabir1, Rpl10, Ak3, Cyb5a, Tmem205, Ptgr1, Cd1d1, Slc2a2, Ilk, LOC685548, Cth, Adtrp, Fcgrt, Cd63, Tmem43, Nipsnap3a, Carhsp1, LOC100910973, Pdia5, Adora3, Actr10, Ube2j2,
Prelid1, Pdlim5, LOC120101643, Serpina10, Wbp1l, Uqcrh, Ywhah, Rps19, Hnrnpk, Prkci, Tsc22d1, Akr7a3, Stmn1, Tceal8, Btf3, Fads3, Timm23, Kcna2, Ndufb5, Sqor, Hnrnpa1, Ugt2b15, Mif, Rpl21, Zc3h15-ps3,
Alad, Sarnp, Tmem41a, Tmed2, Psmd4, Psme1, Lamtor4, Pyroxd2, Tes, Mgst1, Rnf7, Mgat1, RT1-Da, Arl6, Snrpel1, LOC120102456, Eif3g, Dcakd, Rbm3, Rab11b, Fth1, Mfge8, Anp32a, Sod1, Akr1c14,
Gypc, Nap1l4, Rack1, Pigr, Calm2, LOC100125365, Cops4, Churc1, Pdlim1, Havcr1, Cd276, Palm2akap2, Eif3h, Nudt16l1, Enpp3, Wdr1, Mrpl11, Acta2, Higd2a, Eci3, Vim, Cpne3, Samm50, Inhbe, Bag3,
Cp, Cxcl11, Pawr, Tjp1, Abcc2, Slc25a3, Glod4, Selenbp1, Psme2, Cdh1, Cfap20, Itgb1, Gstm1, Gsta3, Tacr1, Cnp, Csrp1, Marcksl1, Rps8, Tram1, Cdk11bl1, Sult1a1, Sdcbp, Slc38a3, Rnls, C1qbp,
Lage3, Shfl, P4hb, Clu, Decr1, Cyp2c22, Araf, Nlgn2, Bcap31, Plbd2, Nrep, Memo1, Nptxr, Stat3, Zfp36l1, Tmem256, Plat, Gpx3, Mxd4, Selenoh, Ctsz, Flna, Capn15, Lsr, Slc39a4,
Cdc42, Pitpnb, Tmed9, Acaa2, Rps10, Golga7, Mpc1, Lyplal1, Ran, S100a16, Hsbp1, Nqo1, Sptbn1, Ephx1, Agrn, Mpp1, Ybx1, Tsn, Tyrobp, Nsdhl, Wsb2, Ibsp, Hypk, Aldh3a2, Echdc1,
Swi5, Sorbs2, Pgap6, Acaa1b, RGD1561181, Vmp1, Serpinb9, Brk1, Rbbp7, Babam2, Ppfibp1, Mrpl45, F5, Selenof, Nfe2l2, Rrp7a, Ptcd3, Ugdh, Tgm2, Itm2c, Dstn, Smad5, Alcam, Hmgn3, C3,
Rpl6, Hmga2, Copz1, Arpin, Kdelr2, Ppp1ca, Cldn3, Armc10, Cd74, Timm13, Dhrs1, Cnn3, Apoe, Echdc2, C9, Tm4sf4, Rnase4, Pfdn1, Prdx1, Atp5f1c, Arap1, Paics, Msrb1, Myadm, Gstp1,
Tmem223, Ndufs2, Arf4, Gda, Bag1, Cbfb, Cidea, Acadl, Prdx2, Tsen34, C2, Rps11, Ccl6, Selenop, Rps7-ps20, Rpl35a, Rps5, Cacul1, Txndc15, Itpa, Hspa8, Hnrnpm, Selenow, Orm1, Slc4a4,
Tpt1, RGD1564906, Pef1, Naxe, Perp, Ppp2cb, Hsd17b6, Phb2, Pkp2, Sephs2, Popdc2, Rhoc, UGT1A6, Tubb5, Arl6ip5, Proc, Stap2, Rhoa, Trak2, Tspan31, Suclg1, Cxcl16, Crym, Irf2bpl, Ankrd13c,
Cnn2, Ndufb8
